Gene set: CDK1 knockdown 96h HEPG2
Species: Homo sapiens
Database: Enrichr library L1000 Kinase and GPCR Perturbations
Set type: genes differentially expressed after knockdown, knockout, mutation or overexpression of the named gene
Resource: https://clue.io/

Up-regulated or higher (300):
ACE ACOXL ACTL7A ACVR1B ADGRE1 AGFG2 ALX3 AMBRA1 ANKS1B ANO2 APC ARHGAP33 ATF2 ATP2B3 BAZ2A BCL2L11 BCL3 BLTP1 BMP7 BOK BRD1 BRD2 BRSK2 BSDC1 BTG4
BTN2A1 C5AR2 CABP2 CBX8 CC2D1A CCAR2 CCDC70 CCDC93 CCT8L2 CD6 CDK2 CDX4 CEACAM4 CELF1 CENPC CEP112 CEP250 CERNA1 CHRNA6 CHRNB3 CIRSR CLIP1 CLK3 CNOT4 COL19A1
CPSF1 CRACDL CREB1 CROCC CRX CRYBA4 CSNK1G1 DBP DCLK2 DENND6B DLGAP1 DMP1 DOCK6 DOK3 DRD3 DTNB DUSP21 EFCAB6 EGLN2 ELL ELOA2 ELP6 EML3 EPB41 ERC2-IT1
ERF EXOC7 FAM106A FFAR3 FGF18 FGF23 FKBPL FNDC11 FOXB1 FOXL1 FZD7 GABARAPL3 GALNT3 GDNF GIPR GJA9 GNAT1 GOLGA2P5 GPKOW GPR173 GPR4 GPR50 GRAP2 GRK4 GTF2F1
H1-6 H2AC15 H2BC11 H3-4 H4C7 HCRTR1 HES2 HEXA-AS1 HOXD12 HOXD9 HTR1A HTR7P1 HTRA2 HUWE1 ID2B IFNA6 IFT22 IFT56 IGLV6-57 IL5RA IRGQ ITGA9 JAK3 KCNIP1 KDM4C
KIF25-AS1 KIF5C KLHL35 KMT2A KRT37 L3MBTL1 LIPE LMBR1L LMTK2 LOC100131510 LOC57399 LRAT LRP6 LRRC3 LTF LY6G6E MAML1 MAML3 MAP4K2 MARK2 MARS1 MASP1 MAU2 MBL1P MED14
MED25 MED9 MGAT3 MLNR MNAT1 MPL MRNIP MROH7 MTA1 MTMR3 MUSK NAA40 NDUFA5 NEMP1 NEURL1 NIPBL NPFFR1 NR5A1 NR6A1 NRF1 NRP2 NUP205 NUP50 NXPH3 NXPH4
OR2F2 OR2H2 OR2J2 OR7C1 OTOF P2RX2 PCDHA2 PCDHA5 PCDHA6 PCDHA9 PCDHB1 PCDHB12 PCDHB17P PCDHB6 PCDHGA11 PDE6B PDGFB PHACTR4 PHF1 PITX3 PIWIL1 PKNOX1 PLAGL2 POU3F3 POU4F3
POU6F1 PPARD PPP1R10 PPP1R37 PPP4R2 PQBP1 PREX2 PRKAR1B PRLR PSG11 QSER1 RAB40A RAB40AL RARS2 RASGRP2 RBMXL2 REEP2 RFC1 RFXAP RHD RIF1 RIPK2 RNF216 RPAP3 RPL3L
RPS6KB1 RS1 S1PR2 SAFB SAMD4B SATB1 SBF1 SBNO2 SCAPER SCNN1G SCRIB SIRT4 SLC14A2 SLC25A22 SLC66A3 SLC6A5 SMNDC1 SP3P SPMAP2 SRGAP3 SRRT ST3GAL5 ST8SIA4 SUGP1 SYN3
SYT5 TACR1 TAOK2 TAS2R16 TAS2R7 TBC1D22B TBC1D2B TBX1 TFE3 TLL1 TMEM151B TMEM59L TNFSF18 TOP3A TRAP1 TREH TRIM3 TRIM45 TRPM8 TUT4 UCP1 UCP3 UNC13A VENTX WNT1
WNT7A XRCC1 YTHDC2 ZBTB7A ZC3H7B ZFP2 ZIC4 ZMYM4 ZNF154 ZNF3 ZNF34 ZNF391 ZNF446 ZNF460 ZNF471 ZNF473 ZNF484 ZNF550 ZNF592 ZNF613 ZNF614 ZNF75D ZNF79 ZSCAN12 ZXDB

Down-regulated or lower (300):
UBE2D4, EMX1, RGS11, MED27, FAM186A, MED8, RECQL5, ICMT, MOGAT2, GPATCH4, ZNF770, ZKSCAN7, FAM66D, HECW1, NCR1, CEBPB, NOX3, ELAC2, NRIP2, KRT35, CSN1S1, LOC100134713, TRGV5, COX10, SPCS3,
KCNJ14, NAGLU, SYT2, TPT1, KRT3, ELAC1, SLC26A1, GRIN2C, ATRAID, RHBDL1, MASP2, SNTB2, IKBKG, IGF2R, UMPS, LPGAT1, MAP2K4, KCNAB3, TRMT9B, TIMM8A, GTF2H2B, EPS15L1, MAP3K19, PLA2G3, SLC30A5,
F2RL3, DUX1, UBIAD1, ZBTB14, ARL2BP, RPS3, LIMD1, TRIM48, PFN1, ADRA1A, CDK13, WIPF2, PTPN1, TRADD, PABPC1, PTPN21, TEDAR, RPS3A, PPP2R3C, TBL2, POFUT2, COPB2, NUDT7, SPN, ATG4B,
MMP15, RPN1, CLCN7, EXOG, HSPD1, NPY4R, SLC12A3, CCL27, CER1, SPRING1, BIN3-IT1, GPR45, DGUOK, POP4, RPS10, CYRIB, CLN8, ADAM18, EMC1, PIGC, KLRG1, RBFA, NXPE3, SARDH, RPL14,
SENP3, ANAPC13, DCTD, C10orf95, ZNF287, GUF1, ZNF816, MED18, PRORP, ADAM22, PSPN, TM2D1, DNAJC11, NVL, ALOXE3, MRPL41, EIPR1, LAT2, MUC8, FAM153A, DCAF13, CYP2A7P1, GBA1LP, RPS27, NUDT18,
CDK7, RPLP1, LETM1, CCDC85C, ARMH3, GAN, RPL23A, PROP1, ADAMTS7, ZNF205-AS1, KDM4D, WDTC1, BTF3, TSR3, STAMBPL1, ADAM20, GSTZ1, SH3GL3, KRT8, ZNF174, MMP27, RPL30, QPCTL, APBA1, RPL13A,
ITSN1, RPS2P45, RPSA, TMEM242, RPL32, BMP8B, RPL41, NR2F6, PRX, MTHFR, ATP6V1D, RPS18, AP4S1, PVT1, INTS7, SCTR, SLC35F6, KPLCE, APTX, NOL10, GPR107, ATP8B2, DCAF4, TPMT, TAS2R4,
CLCNKB, CCR4, TTC22, CNTNAP3B, RALGAPA1, TAS2R14, BICDL1, POLR2A, OR52A1, NDOR1, SEC23IP, PYHIN1, EXD3, CFAP70, NOP14-AS1, RPL7A, HRH3, CMKLR1, CRHR2, POLR2J4, RNASEH2B, OCLM, TPSG1, APEX1, CPT2,
CDH20, EXO5, RPS29, DNAH3, PYCR1, EEF1A1, DHRS7, GPR135, RPL37, ATXN7L1, RRN3P1, HNF1A, ARHGAP1, MROH9, TAGLN, GTF3C2, RPL34, GSTT4, CCT5, FLJ42627, MLLT10, TMEM53, GLE1, KRT33B, CLN6,
BEGAIN, FASTKD4, DUS2, PKD2L2, PRKAR2A, DNAJC16, RPL27, TNXB, PRMT7, RGS7, PPIA, RPS23, TFG, TBX4, SCAND2P, LYPLA2P1, CNGB3, OTUD7B, HFE, PHAF1, SDHC, RNASEL, DAG1, RPLP0, CPLX2,
TSPAN9, IGHMBP2, RPL22, MC5R, SNX6, PPP2R5A, KCNQ3, RIMS3, RPS24, ULBP1, KCNAB2, HGFAC, KLF12, AP3B1, BTBD7, PNPLA3, MIP, EVI5, LGALS1, NPPB, LGI2, TXNDC9, MUL1, BTRC, YIPF1,
RXYLT1, RPL24, SLC25A16, SCLY, ENOX2, SLC25A21, HRH2, CHML, EIF5A2, DRG2, MR1, TMCO1, SETD4, IL22, TLL2, KCNJ9, PGP, ABCD1, CLEC4E, KIAA1654, GCNT2, LFNG, TFAP4, CFAP74, VPS53
